Organism: Rattus norvegicus
Source: Enrichr library TG GATES 2020
Set type: genes differentially expressed in rat or human cells and tissues after a compound
Resource: https://toxico.nibiohn.go.jp/english/

Genes (112):
Hbs1l Xrn1 Icam1 Elovl2 Aox1 Nqo1 RT1-Ba Onecut2 Slc27a5 Eci1 Hykk Abcc4 Irs2 Rec114 Cyp26a1 Ca3 Egr1 Proser2 Tsku Enc1 Slc13a3 Hmgn3 Scrn1 Ssx2ip Acox2
Ccn2 Ddx60 Usp2 Il1a Gsr Fmo5 Zfp354a Tnfrsf9 Apoa4 Pdlim2 Ahctf1 Tatdn3 Cryl1 Cdc50b Ephx1 Borcs8 Mybl1 Cxadr Lurap1l Crat Rasgef1b Ier5 Lgsn Vxn Igll2
Idi1 Sh3yl1 Srxn1 Rtn4 Akr7a3 Dab1 Crot Klf9 LOC100912602 Klf6 Cyp3a18 Cxcl13 Rgs3 Ankrd44 Abhd2 Spring1 Ugt2b1 Gsta3 Pparg Acsl3 Tmem144 Plpp2 Amacr Eppk1 Uri1
Tnfrsf12a Cystm1 Ltbp4 Socs2 Golm1 Jund Cyfip2 Rmdn2 Tfrc Stx17 Lin7a Slc35e3 F8 Chmp4c Stac3 Abcc9 Pdk4 Isg20 Dap Aldh1a1 Fmo1 Gas6 Obp3 Dusp6 Nupr1
Cidea Insig1 Ncald Pter Otub2 Gnai3 Atp2b2 Slco1a4 LOC501038 Lancl1 Jchain Dact2

Gene set: 28d RIF
